Organism: Homo sapiens
Source: Enrichr library LINCS L1000 Chem Pert
Set type: genes differentially expressed after treatment with a drug or compound
Resource: https://clue.io/

Up-regulated or higher (102):
- ABCA4 (ATP binding cassette subfamily A member 4)
- ABHD6 (abhydrolase domain containing 6, acylglycerol lipase)
- ACAT2 (acetyl-CoA acetyltransferase 2)
- ALDH4A1 (aldehyde dehydrogenase 4 family member A1)
- ALX3 (ALX homeobox 3)
- ANKRD49 (ankyrin repeat domain 49)
- AP2S1 (adaptor related protein complex 2 subunit sigma 1)
- APOC1 (apolipoprotein C1)
- APOE (apolipoprotein E)
- APOF (apolipoprotein F)
- ARHGAP19 (Rho GTPase activating protein 19)
- ARHGAP22 (Rho GTPase activating protein 22)
- ASCL1 (achaete-scute family bHLH transcription factor 1)
- ASRGL1 (asparaginase and isoaspartyl peptidase 1)
- BAP1 (BRCA1 associated deubiquitinase 1)
- C19orf53 (chromosome 19 open reading frame 53)
- C2orf72 (chromosome 2 open reading frame 72)
- CA14 (carbonic anhydrase 14)
- CA4 (carbonic anhydrase 4)
- CACNA1G (calcium voltage-gated channel subunit alpha1 G)
- CACTIN (cactin, spliceosome C complex subunit)
- CAPN5 (calpain 5)
- CASP6 (caspase 6)
- CBLL1 (Cbl proto-oncogene like 1)
- CCKBR (cholecystokinin B receptor)
- CCT6A (chaperonin containing TCP1 subunit 6A)
- CD163 (CD163 molecule)
- CD33 (CD33 molecule)
- CD55 (CD55 molecule (Cromer blood group))
- CDC14A (cell division cycle 14A)
- CDC42EP1 (CDC42 effector protein 1)
- CDH9 (cadherin 9)
- CEP164 (centrosomal protein 164)
- CEP72 (centrosomal protein 72)
- CEP76 (centrosomal protein 76)
- CHORDC1 (cysteine and histidine rich domain containing 1)
- CLCN6 (Cl-/H+ antiporter 6)
- COG2 (component of oligomeric golgi complex 2)
- COL1A1 (collagen type I alpha 1 chain)
- CPD (carboxypeptidase D)
- CST6 (cystatin E/M)
- CUL7 (cullin 7)
- DAPK1 (death associated protein kinase 1)
- DCK (deoxycytidine kinase)
- DNAJB5 (DnaJ heat shock protein family (Hsp40) member B5)
- DNAJC6 (DnaJ heat shock protein family (Hsp40) member C6)
- ELOVL6 (ELOVL fatty acid elongase 6)
- FAM182B (family with sequence similarity 182 member B)
- FAM234B (family with sequence similarity 234 member B)
- FOSL2 (FOS like 2, AP-1 transcription factor subunit)
- FOXG1 (forkhead box G1)
- GADD45B (growth arrest and DNA damage inducible beta)
- GHR (growth hormone receptor)
- GJB3 (gap junction protein beta 3)
- GNAI2 (G protein subunit alpha i2)
- GNB1L (G protein subunit beta 1 like)
- GRN (granulin precursor)
- GUCY1B1 (guanylate cyclase 1 soluble subunit beta 1)
- GUCY1B2 (guanylate cyclase 1 soluble subunit beta 2 (pseudogene))
- GYS1 (glycogen synthase 1)
- HAB1
- HAX1 (HCLS1 associated protein X-1)
- HBS1L (HBS1 like translational GTPase)
- HHLA1 (HHLA1 neighbor of OC90)
- HS3ST3A1 (heparan sulfate-glucosamine 3-sulfotransferase 3A1)
- HUS1 (HUS1 checkpoint clamp component)
- IFT122 (intraflagellar transport 122)
- IL6ST (interleukin 6 cytokine family signal transducer)
- ITGA4 (integrin subunit alpha 4)
- ITPR2 (inositol 1,4,5-trisphosphate receptor type 2)
- JPT2 (Jupiter microtubule associated homolog 2)
- KCNJ12 (potassium inwardly rectifying channel subfamily J member 12)
- KIF5C (kinesin family member 5C)
- MCOLN1 (mucolipin TRP cation channel 1)
- MPC2 (mitochondrial pyruvate carrier 2)
- MSRA (methionine sulfoxide reductase A)
- NKAPD1 (NKAP domain containing 1)
- NUP85 (nucleoporin 85)
- PAGR1 (PAXIP1 associated glutamate rich protein 1)
- PAX4 (paired box 4)
- PLCE1 (phospholipase C epsilon 1)
- PPFIBP2 (PPFIB scaffold protein 2)
- PPP1R17 (protein phosphatase 1 regulatory subunit 17)
- PPP2R5D (protein phosphatase 2 regulatory subunit B'delta)
- PSMB8 (proteasome 20S subunit beta 8)
- PTGDR (prostaglandin D2 receptor)
- PTGES (prostaglandin E synthase)
- PTPN2 (protein tyrosine phosphatase non-receptor type 2)
- STIMATE (STIM activating enhancer)
- TAF4 (TATA-box binding protein associated factor 4)
- TALDO1 (transaldolase 1)
- TANC2 (tetratricopeptide repeat, ankyrin repeat and coiled-coil containing 2)
- TBC1D31 (TBC1 domain family member 31)
- TCP11L1 (t-complex 11 like 1)
- TLCD3A (TLC domain containing 3A)
- TLE6 (TLE family member 6, subcortical maternal complex member)
- TOB2 (transducer of ERBB2, 2)
- UBE2C (ubiquitin conjugating enzyme E2 C)
- UTP14A (UTP14A small subunit processome component)
- WASHC3 (WASH complex subunit 3)
- ZWINT (ZW10 interacting kinetochore protein)
- ZXDB (zinc finger X-linked duplicated B)

Down-regulated or lower (135):
AAK1, ABCE1, ABI2, ACAA1, ACAA2, ADCK2, AGRN, AIMP2, AKIRIN2-AS1, ALDOB, AMIGO2, ANKRD2, ANKRD36BP2, ANXA11, AP1M2, ASB1, ATF7IP, ATP5MJ, ATP6V1D, BAD, BCL10, BMP2K, BTC, BTN3A1, C3,
CACNA1I, CALML5, CBFA2T2, CCL5, CD8B, CLN3, CNIH1, CNN3, COL8A1, CRYBB1, DAXX, DDX3X, DHRS2, DICER1, DNPH1, DOCK6, DPP6, DRAM1, DRD1, DSCC1, DTNB, EGFL6, EHMT1, EML3, ESRRA,
ESS2, FAM193A, FASN, FBN1, FRS3, GABRR2, GFI1B, GTF2A1, GTF2E2, HCN2, HEBP1, HHEX, HLA-DMA, HLF, HLTF, HROB, HSPH1, IPO7, KIAA0753, KLK13, KPLCE, KXD1, LPGAT1, MAPKAPK2, MELK,
MROH9, MYO10, NGRN, NOSIP, NR2E3, NUS1P3, OXCT1, PAICS, PCM1, PHGDH, PLEKHH3, PLP1, PLS3, PLSCR2, PLSCR4, PLXNB1, PODXL, POLR3F, POP5, PPAN, PPIB, PSG6, PTK2B, PVR, RBKS,
RBM6, RECK, RFC2, RFPL2, RFX1, RGS10, RIMS2, RNASEH2A, RPN1, RSRP1, SERPINB3, SHLD2, SLC19A4P, SLC22A1, SLC29A1, SLC30A10, SLC38A6, SLC66A2, SOD2, SPINK2, SPPL2B, SQLE, SRGN, TP53BP1, UBE2J1,
ULK2, XBP1, ZNF783, ZNF787, ZNF79, ZNF862, ZNF91, ZNHIT2, ZNHIT3, ZNHIT6

Set: CPC007 HA1E 24H-ncgc00183690-01-10.0
